Organism: Homo sapiens
Source: Harmonizome dataset GEO Signatures of Differentially Expressed Genes for Transcription Factor Perturbations
Set type: transcription factor perturbation
Association: gene-transcription factor associations by differential expression of gene following perturbation of transcription factor
Measurement: gene expression by microarray

Increased expression (316):
CDC123, IQGAP1, WWC1, FUCA1, TAF2, HIC2, VAMP7, SEPTIN2, TNFAIP2, ARID3B, CDK5R1, MSI1, IDS, TUBA1A, PAICS, S100A14, CDC45, PAX4, COQ5, WDR19, PDCD2, PITPNC1, ARFIP2, NUS1, CCDC25,
SGPL1, MSL3, CNEP1R1, TMX1, MPRIP, ASB9, LRP1, RGS16, CDC42SE1, RFC3, STK40, SQOR, TWSG1, APPL2, SART3, UBE2W, SLC25A30, H3-4, KLC1, NUP210, POM121, UGT1A8, SPCS1, MPZL1, PBX3,
RIPPLY3, NRAS, ALKBH5, PPP1R16A, WASF3, ATP6V0C, IRAK1, TMEM9B, KAZALD1, ATOH8, ZNF322, RALA, LONP2, SP1, ATG9A, HOXC13, TOMM34, ALG3, RWDD4, STRADB, CSPG5, GPN1, AKR1C1, CEBPD, NFKBIE,
SLC39A10, STX2, H2BC11, ARHGEF7, TGDS, RYBP, SECISBP2, SHTN1, SRXN1, SOCS5, JPT2, LASP1, NOXO1, H1-0, RHNO1, SBF1, DST, EIF1AX, ATF6, CELSR3, EPHA6, SLC44A1, RPN1, ST3GAL5, ANKFY1,
MGST1, CDK2AP1, GNG5, RRAGC, PBXIP1, DHRS11, IPPK, RGMA, ANO6, SERPINE1, KIF20A, ATP2A2, DIDO1, SPRYD3, EIF4EBP2, PPM1F, PSMC4, PAK2, CMSS1, FAM222B, CFAP141, CRY2, NFKBIA, GDPD1, ZDHHC3,
DIRAS1, TLCD3A, PLEKHB2, ZCCHC3, MFAP1, IL13RA1, ENDOD1, MND1, S100A6, SMIM19, YWHAB, NCAPD3, MYCBP, SSR1, DNM1L, TNF, TAF9, ILF3, STRA13, DHDH, HOOK2, EFHD1, EPS8L1, CAPRIN2, TOP1,
EPM2A, NDRG3, CGAS, ADI1, VEZT, KCTD10, MTSS1, DUS1L, GFPT2, UQCR10, EXOC4, SLC25A33, VBP1, TPRG1L, MCCC2, GIMAP4, MT1X, H3C14, TMEM94, FUBP1, SGK1, EPN2, UBE2V1, C17orf58, CBFB,
IK, MAGED2, COTL1, ZNF800, H2AZ2, ALG9, MIF4GD, A4GALT, LMBR1L, CHCHD4, SLC2A13, ZCCHC14, COMMD1, MAGEF1, MRPL42, TRUB1, MEMO1, ICMT, RAB24, N4BP2, ZC3HAV1, NDE1, PPP3CB, ZKSCAN4, TNFAIP3,
KARS1, SMOX, LIPT1, CDC25A, THBD, ALDH9A1, LEPROT, AURKA, BAGE4, FBXW9, NAP1L1, TBCA, FGL1, RPN2, ENPP4, CCNY, ABT1, MANEAL, DNER, CMBL, SMAGP, BMI1, CPD, PPTC7, FBXO33,
MNS1, HNRNPR, ATP6V1A, NAA35, BLCAP, ATP6V1B2, ZBTB39, RNF138, NUDT4, SRSF8, PPP2R2C, H1-10, ABCF1, SPATA2, PKP4, YTHDC1, ZNF395, RMDN1, OSTM1, TMEM26, PCNX1, KLHL8, FBXO42, SLC22A5, DHX40,
DHTKD1, GEMIN5, B3GNT1, ADSS1, GLRX5, LIMCH1, FAXC, NKAIN1, PROK1, HELB, ZIC1, PPP1R3C, SMPD1, MELK, FAR1, TFG, PITHD1, MFSD8, IFRD2, UBE2F, POMGNT2, PPP4R1, PRC1, CUL1, PJA2,
MAPK8IP1, AKIP1, STXBP5, HEATR6, PROSER1, USP4, PGRMC1, ABHD12, FZD2, ORAI1, COPS9, PI4K2A, ZNF337, MGST2, STAU2, MSI2, PPP1R1B, MAP3K5, TENT5C, PATL1, DPY19L1, COG1, DDB1, TAF5L, PLEKHA3,
CRAMP1, FHIP2A, STAT3, MECOM, FBXO4, TCFL5, ETV6, MACIR, SLC38A9, AK3, MYO19, PHLPP2, AP3B2, VRK3, TBC1D20, PTGES

Decreased expression (206):
ATL3, YWHAH, NTHL1, MRPL11, MEIS2, CABYR, DNMT3B, PRKCD, ACOX1, UPK2, TP53BP1, GALT, SH3BP5, RAD9B, CTNND1, HMG20A, POGLUT2, RELB, MARCHF3, PEA15, CAPS, DPY30, DNAJC14, SPTLC2, ISG20,
AKR1A1, PSMB4, RTN2, DNAJC12, MED27, PHF5A, PRRG4, ZSWIM8, CHCHD3, THOC7, NSMAF, SKP2, XYLT2, COPA, OTOP2, KIAA0586, GASK1B, ZKSCAN1, DPYSL4, DCAF8L2, LARP4B, LPCAT3, ANKRD46, IGF1R, L2HGDH,
CD46, CASP14, ATXN2L, COXFA4L2, GRAMD4, STOM, GLS, ATRX, STMN3, TTI2, H2AC17, MOAP1, DMPK, STK24, ID1, RAB17, RNF32, DSP, ILRUN, FARP2, ZSCAN18, CIPC, SOWAHC, OSBPL10, LONP1,
STK38, KCTD6, SELENON, DUSP8, TOR1AIP1, TTC5, FNBP1, ALDH18A1, SLC6A4, CALU, SLPI, XKR8, INHBB, COG6, EDN1, MCM3AP, RUBCN, SPATA31A7, MPLKIP, HSPA13, TMEM198, CYP27B1, G3BP1, SHOX2, MMP25,
DNAAF10, NAAA, DCUN1D4, IRX2, PABIR2, ATP1B1, PDGFB, RIMKLA, CLDN12, RPRM, CUTC, ATP6V0A1, DIAPH2, FOXO1, NAIF1, ZNF768, VTI1B, SLC25A16, ADAMTS10, FAM89A, MUC20, RDH11, COL9A2, RAD54L, ANAPC5,
CHN1, FILIP1L, RMND1, ECE2, ZNF32, CCDC174, ACER3, ZNF777, ARPC5L, THAP11, MAP3K7, MACO1, TNFRSF12A, YBX2, POLDIP2, UFD1, XPOT, RELL2, ACTR1B, BCCIP, RMDN3, C6orf136, FOXM1, SMDT1, GYG1,
NME7, IGFBP2, GIPC1, TJP2, CNOT9, SUGP2, RBM28, SYP, SHPK, SRSF5, RBM18, EIF4ENIF1, CSNK1D, UBE2R2, ATP6V0B, ABAT, SLC35B1, TMEM248, CDC42BPB, SGCB, REEP4, NOAZFP, PLPPR2, ATP5IF1, LEO1,
RBM24, TBC1D31, TRIM8, ETHE1, WFDC3, PPP1R3D, TMEM127, H2BC12, MT1H, MED20, TMEM115, TIMP3, ARX, UNC13D, EFNA4, SPATA7, TFDP1, CDK18, SRPRB, SPANXD, ARMC8, STX12, C15orf40, GTF3C4, POLR3C,
WDR7, TMEM68, RHEB, CNDP2, NBR1, CDKN3

Gene list: hif2a_16565084_mcf7_lof_human_gpl2507_gds2761
Study: GDS2761
Link: http://www.ncbi.nlm.nih.gov/geo/query/acc.cgi?acc=GDS2761
